CPC001 VCAP 24H-fraxidin methyl ether-10.0
Homo sapiens, Enrichr library LINCS L1000 Chem Pert

Set type: genes differentially expressed after treatment with a drug or compound
Resource: https://clue.io/

Up-regulated or higher (5):
ATP7A, JADE2, DHRS2, PPIG, DLGAP1

Down-regulated or lower (8):
ADAMTS7, CLCNKB, CUL9, HTR5A, MVB12B, MYO1F, NEMP1, PRDM10
